Set: EPB41L2
Organism: Homo sapiens
Source: Harmonizome dataset CM4AI KOLF21J CRISPRi Gene Perturbation Atlas
Set type: gene perturbation
Association: gene-gene perturbation associations by differential expression of gene A following perturbation of gene B
Measurement: gene expression by RNA-seq
erythrocyte membrane protein band 4.1-like 2.  (NCBI Entrez Gene Database, 2037)

Increased expression (214):
SPATA9, RUMY3, ZNF324B, TMOD4, CYP2C19, RP1, PTPN22, OPN1SW, FAM177B, ATOH8, CCN5, CCR10, DRD4, CYP27B1, OAS3, MIXL1, CABP4, PRB2, OR4D1, LGSN, ERVV-2, RASSF10, PCDHB9, TM4SF20, EPPIN,
SPINK6, PIGZ, NYAP2, CHADL, EQTN, SLC6A5, UCN, SLC26A4, TRIM36, CSTL1, MSC, SSTR5, TTLL9, F2, MEIKIN, BMP5, BMP3, CLEC14A, ITGB1BP2, MS4A18, PTGER2, RSPO1, GRIA2, ASPA, MFAP4,
GPR22, PECAM1, NRROS, GCKR, PRDM8, SMIM45, RCVRN, GSG1L, TMPRSS6, TMPRSS4, TRIM31, GPR37L1, CFAP97D2, ARMCX5-GPRASP2, AVPR1B, MCHR2, TMEM275, CTXND1, H3C14, SMIM31, SERTM2, GARIN1A, SPATA46, CCDC198, DEPP1,
MAGIX, GATA4, MLANA, ZNF772, TLR6, LRIT3, C10orf67, DAO, TRIM60, DMP1, GGT5, MIA, RUNX3, FGFBP1, NDP, SYT15, AIM2, UGT2A1, PRG4, ASIC3, ZAR1L, LRRC71, TAS2R5, CCDC154, C2orf66,
GOLGA6A, WFDC9, CALHM3, CLEC4G, APELA, C22orf42, BAHCC1, SCML4, GLOD5, EMP1, SMKR1, NOG, RGS11, POF1B, KLHL6, HHATL, ANKRD66, FOXE3, CCDC179, ALOXE3, SIGLEC11, NT5C1B, NMBR, MEPE, LMX1A,
WNT4, LIF, SLC17A3, LRRC4, ANKRD53, IL40, CHI3L1, P2RX2, KLHL1, GPR68, ZC3H11D, HLA-DQA1, ANKRD55, GSDMA, MAGEA2B, NWD1, FZD9, STMND1, NUTM2B, SLC7A4, TMEM86A, CD8A, TMEM156, TEX38, TEX35,
CNTNAP4, AHSG, ANKRD30A, NR2F2, LEP, BOLL, OR9Q1, ZP2, PLA2G4D, APOH, ZNF366, DUSP26, RNMT, C9orf40, BCL6B, CYP27A1, PAQR9, LENG8, FAM234B, TUSC3, SPINT1, PRPS1, RRAGD, BCO2, HEATR5B,
CEP43, CDCA4, RABL2A, POMZP3, CNTNAP3, NAGS, SPMAP1, TRAF3, ZC3H12A, TMEM184C, MFSD1, DEGS1, TMSB15C, SP140L, SPDYE6, TBX1, LRRC57, RGS5, DLGAP1, ECHDC1, SDSL, EMC4, HIF1AN, TMEM265, USP28,
PALM, RAB37, PTAR1, BTRC, CPNE8, ABHD4, NEFL, PKN1, SNX15, CPLANE1, GALNT3, CHKA, ZNF3, SPMIP5

Decreased expression (118):
DCDC1, EPB41L2, SMARCE1, ZKSCAN3, NXNL2, VSIG1, CHRND, C5AR1, PLIN4, FBLN7, SPINK1, AQP9, MYT1, TMEM217, TDRD12, SRXN1, LCP2, SPATC1, LURAP1L, OXCT2, FPR3, ZNF597, ETV7, COTL1, CACNG6,
TMEM74, PRB3, HSD3B7, CDHR4, TTC14, PRSS33, CD27, PFN4, SYT15B, PCDHA13, FAM151A, PDZRN4, LMNTD1, ACSS1, ARG1, TMPRSS7, ZNF605, DAPL1, ADAM12, GPR34, NLGN2, TTYH3, MOB3B, TMED1, RNF185,
APOM, DMAC2, GAPVD1, VSIG10, CCDC92B, FEM1C, MEIS2, KLK13, DHCR7, SERINC1, QPCTL, PSMD12, C5orf24, TAFA1, PTPRF, RGS17, SCG5, TRIB3, ACOT6, LRRC75A, MTG2, ADRA2B, MIEF1, CARMIL2, FAH,
TRMT44, TBC1D17, TSSC4, PYCARD, MLLT6, SMIM1, PSMG1, ZNF75D, ZNF696, TNFAIP1, MATN1, AP4B1, MARCHF3, ERBB2, KAT14, UBE2QL1, KCNAB1, CIRSR, SERINC2, TBL1X, ZNF589, ZFP41, GPC1, CDC40, ZNF394,
ZUP1, YTHDC2, NPTN, SLC39A6, DCC, PPP3R1, ZNF629, COX15, HIF1A, ZNF717, PARP14, LARP6, NET1, MAGI3, SUPV3L1, TCEANC2, KIF3C, BCL7A
